# EN1

Organism: Homo sapiens
Source: Harmonizome dataset CM4AI KOLF21J CRISPRi Gene Perturbation Atlas
Set type: gene perturbation
Association: gene-gene perturbation associations by differential expression of gene A following perturbation of gene B
Measurement: gene expression by RNA-seq

engrailed homeobox 1. Homeobox-containing genes are thought to have a role in controlling development. In Drosophila, the 'engrailed' (en) gene plays an important role during development in segmentation, where it is required for the formation of posterior compartments. Different mutations in the mouse homologs, En1 and En2, produced different developmental defects that frequently are lethal. The human engrailed homologs 1 and 2 encode homeodomain-containing proteins and have been implicated in the control of pattern formation during development of the central nervous system. [provided by RefSeq, Jul 2008] (NCBI Entrez Gene Database, 2019)

Increased expression (224):
PRKAG3, PON1, MBLAC1, CCL5, GJB5, GJB1, UCP3, FETUB, REN, AVPR2, PRELP, HEATR9, DPF3, TBX22, KLHL35, NDRG1, XPNPEP2, PDE6C, NOTO, FGF23, IGFL3, OC90, PNOC, SPINK14, IL23R,
NR2F1, RBP4, CHRDL2, OR52I2, OR51I2, TCN1, HEPACAM, GUCA2A, PCDHGA11, FGF9, HEPHL1, TAS2R19, MYO16, GALR2, AIRE, CPLX4, GSTT2, OR51A7, HIC1, ZPLD1, ELAVL4, LOC124900192, PCDHGA9, CAPN9, SCEL,
ELOVL3, LOC122455340, SMLR1, SLC2A5, APOBEC3A, APOBEC3H, GIPC3, SPATS1, TEX53, FAM240C, IRF2-DT, DUSP13B, OR52P1, H1-8, ITPRID1, H2BC3, NECTIN4, GRAP, ARMCX5-GPRASP2, C15orf62, TBX3, HAPLN2, ANXA13, C3orf80, FAM78A,
NXPE1, TFPI, PCDHA8, FOXD1, SLC12A3, PIWIL3, GATA4, SYT15, MS4A5, ABCB11, WNT9B, OR2D3, IL1R2, GLIPR1L2, OVOL1, OR5H2, PADI6, APOC4, COL6A5, SAMD9, ERICH6, POU2AF1, PTPN22, FGR, RSAD2,
TMEM132E, CCL27, LRRC43, CCDC154, ITGBL1, IL17REL, KRT15, CMTM5, CHRFAM7A, HRCT1, OXGR1, CD244, NPFFR1, HPD, C2orf66, CRHR1, GLOD5, ARR3, FOXE3, EVPLL, COX7B2, ADGRA1, OR52K1, INO80, UBQLNL,
TEKT2, RGCC, RBM24, TGM3, GH2, PIH1D2, OR10G3, UBXN10, GPR150, LAMP5, GOLGA8R, CXCR4, TRPM5, FOXP3, SIDT1, TMPRSS12, RFPL1, ST18, PPEF2, ADGRF5, FADS6, ALOX15B, PRRX1, ANKRD33, CARD9,
AGAP2, NUTM2D, AOC3, CA5A, NT5DC4, TPPP2, GSTA2, BICD1, NWD1, ATP2A1, NPC2, LIN28B, FAM133A, TJP2, PHYKPL, CAMK2A, H4C9, ZNF670, PTPN2, EPB41L4A, LINC02610, F2R, MAST1, REXO4, DPY30,
EGFL6, UFSP1, GSG1L, HTR7, NEDD4L, POM121, FAM120A, ANGPT2, EMD, PLK5, LRRC63, SPATC1, TAMALIN, CHCT1, SCIN, DLEC1, GRK7, DNAH8, PNLIPRP2, TRHR, PITPNC1, GTSE1, RERGL, MAN2A2, CLBA1,
ZNF491, PCSK6, ZNF664-RFLNA, SNRNP48, POU6F2, LINGO2, NFKB2, ELP4, ZNF454, NDRG2, DMC1, SDCBP2, FGF13, PANK4, HNRNPA1L3, ETFRF1, FNDC3A, A2M, SMIM11, H1-0, NRG1, PHYHIP, LTC4S, TRAPPC11

Decreased expression (125):
- LCN15 (lipocalin 15)
- CD101 (CD101 molecule)
- CACNA1F (calcium voltage-gated channel subunit alpha1 F)
- IL32 (interleukin 32)
- ANXA1 (annexin A1)
- TNFRSF6B (TNF receptor superfamily member 6b)
- NELL1 (neural EGFL like 1)
- MYO7B (myosin VIIB)
- GJA9 (gap junction protein alpha 9)
- OR2A5 (olfactory receptor family 2 subfamily A member 5)
- GFI1B (growth factor independent 1B transcriptional repressor)
- KRTAP5-11 (keratin associated protein 5-11)
- DNAH10 (dynein axonemal heavy chain 10)
- ICAM4 (intercellular adhesion molecule 4 (Landsteiner-Wiener blood group))
- HGD (homogentisate 1,2-dioxygenase)
- SERPINE1 (serpin family E member 1)
- TMEM121 (transmembrane protein 121)
- IDUA (alpha-L-iduronidase)
- RAPSN (receptor associated protein of the synapse)
- KRT77 (keratin 77)
- B3GNT4 (UDP-GlcNAc:betaGal beta-1,3-N-acetylglucosaminyltransferase 4)
- SLC22A13 (solute carrier family 22 member 13)
- AVP (arginine vasopressin)
- PODNL1 (podocan like 1)
- NWD2 (NACHT and WD repeat domain containing 2)
- KCNJ8 (potassium inwardly rectifying channel subfamily J member 8)
- BTBD19 (BTB domain containing 19)
- ST8SIA4 (ST8 alpha-N-acetyl-neuraminide alpha-2,8-sialyltransferase 4)
- SV2B (synaptic vesicle glycoprotein 2B)
- CORO6 (coronin 6)
- AMN (amnion associated transmembrane protein)
- ITGA11 (integrin subunit alpha 11)
- ASTL (astacin like metalloendopeptidase)
- KLK6 (kallikrein related peptidase 6)
- GC (GC vitamin D binding protein)
- RBM44 (RNA binding motif protein 44)
- RSPH4A (radial spoke head component 4A)
- KIFBP (kinesin family binding protein)
- ARHGAP40 (Rho GTPase activating protein 40)
- MYOT (myotilin)
- SAMD4A (sterile alpha motif domain containing 4A)
- PHETA1 (PH domain containing endocytic trafficking adaptor 1)
- TEX29 (testis expressed 29)
- MYOCOS (myocilin opposite strand)
- ANKRD55 (ankyrin repeat domain 55)
- IL1RAPL1 (interleukin 1 receptor accessory protein like 1)
- FARP2 (FERM, ARH/RhoGEF and pleckstrin domain protein 2)
- F3 (coagulation factor III, tissue factor)
- TTPA (alpha tocopherol transfer protein)
- XPO4 (exportin 4)
- WDR31 (WD repeat domain 31)
- DPH1 (diphthamide biosynthesis 1)
- B3GALT5 (beta-1,3-galactosyltransferase 5)
- PGRMC2 (progesterone receptor membrane component 2)
- GLDN (gliomedin)
- DERL2 (derlin 2)
- ERCC2 (ERCC excision repair 2, TFIIH core complex helicase subunit)
- MVD (mevalonate diphosphate decarboxylase)
- SLC18B1 (solute carrier family 18 member B1)
- RBBP4 (RB binding protein 4, chromatin remodeling factor)
- ZNF845 (zinc finger protein 845)
- INTS4 (integrator complex subunit 4)
- LMF1 (lipase maturation factor 1)
- STX4 (syntaxin 4)
- COL1A2 (collagen type I alpha 2 chain)
- ATG9A (autophagy related 9A)
- FLI1 (Fli-1 proto-oncogene, ETS transcription factor)
- BMP1 (bone morphogenetic protein 1)
- EFNB1 (ephrin B1)
- STC1 (stanniocalcin 1)
- SAMSN1 (SAM domain, SH3 domain and nuclear localization signals 1)
- XIAP (X-linked inhibitor of apoptosis)
- CAPN13 (calpain 13)
- RFC3 (replication factor C subunit 3)
- RAI14 (retinoic acid induced 14)
- TSSK3 (testis specific serine kinase 3)
- ANKRD65 (ankyrin repeat domain 65)
- TOLLIP (toll interacting protein)
- PAPSS1 (3'-phosphoadenosine 5'-phosphosulfate synthase 1)
- NEDD8 (NEDD8 ubiquitin like modifier)
- LDB1 (LIM domain binding 1)
- SORCS2 (sortilin related VPS10 domain containing receptor 2)
- ALOX12B (arachidonate 12-lipoxygenase, 12R type)
- DUSP23 (dual specificity phosphatase 23)
- RENBP (renin binding protein)
- HYPK (huntingtin interacting protein K)
- KLHL22 (kelch like family member 22)
- ARID4A (AT-rich interaction domain 4A)
- DDX39B (DExD-box helicase 39B)
- MEGF10 (multiple EGF like domains 10)
- POMGNT2 (protein O-linked mannose N-acetylglucosaminyltransferase 2 (beta 1,4-))
- SPTAN1 (spectrin alpha, non-erythrocytic 1)
- GPN3 (GPN-loop GTPase 3)
- MTX1 (metaxin 1)
- DISP2 (dispatched RND transporter family member 2)
- CSRNP1 (cysteine and serine rich nuclear protein 1)
- NPIPB11 (nuclear pore complex interacting protein family member B11)
- JPT2 (Jupiter microtubule associated homolog 2)
- SYT9 (synaptotagmin 9)
- PDHA1 (pyruvate dehydrogenase E1 subunit alpha 1)
- MMADHC (metabolism of cobalamin associated D)
- NR5A2 (nuclear receptor subfamily 5 group A member 2)
- DNM3 (dynamin 3)
- PKMYT1 (protein kinase, membrane associated tyrosine/threonine 1)
- REDIC1 (regulator of DNA class I crossover intermediates 1)
- ZNF718 (zinc finger protein 718)
- ACTN1 (actinin alpha 1)
- XPR1 (xenotropic and polytropic retrovirus receptor 1)
- CDS2 (CDP-diacylglycerol synthase 2)
- MPLKIP (M-phase specific PLK1 interacting protein)
- TBPL1 (TATA-box binding protein like 1)
- AKT1 (AKT serine/threonine kinase 1)
- DCTN5 (dynactin subunit 5)
- GNAS (GNAS complex locus)
- PSMB7 (proteasome 20S subunit beta 7)
- EDC4 (enhancer of mRNA decapping 4)
- SH2D4A (SH2 domain containing 4A)
- CCND2 (cyclin D2)
- MAPK4 (mitogen-activated protein kinase 4)
- NUBP2 (NUBP iron-sulfur cluster assembly factor 2, cytosolic)
- PNO1 (partner of NOB1 homolog)
- ROR2 (ROR family WNT receptor 2)
- SOX6 (SRY-box transcription factor 6)
- DGKQ (diacylglycerol kinase theta)
- AP3S2 (adaptor related protein complex 3 subunit sigma 2)
